GFER
Homo sapiens, Harmonizome dataset LINCS L1000 CMAP CRISPR Knockout Consensus Signatures

growth factor, augmenter of liver regeneration. The hepatotrophic factor designated augmenter of liver regeneration (ALR) is thought to be one of the factors responsible for the extraordinary regenerative capacity of mammalian liver. It has also been called hepatic regenerative stimulation substance (HSS). The gene resides on chromosome 16 in the interval containing the locus for polycystic kidney disease (PKD1). The putative gene product is 42% similar to the scERV1 protein of yeast. The yeast scERV1 gene had been found to be essential for oxidative phosphorylation, the maintenance of mitochondrial genomes, and the cell division cycle. The human gene is both the structural and functional homolog of the yeast scERV1 gene. [provided by RefSeq, Jul 2008] (NCBI Entrez Gene Database, 2671)

Link: https://ncbi.nlm.nih.gov/gene/2671
Set type: gene perturbation
Association: gene-gene associations by differential expression of gene A following perturbation of gene B
Measurement: gene expression by L1000 assay

Increased expression (250):
DIPK1A, WASHC4, SCGB1D2, SORL1, CALML5, MARCKS, ABLIM1, CRABP2, SCGB2A2, AZGP1, VTCN1, AUTS2, AKR1B10, ASCL1, KRT23, SCGB2A1, KRT15, SRPX, ALDH1A3, CALD1, KLK11, MEIS2, ANXA3, S100A7, CXCL12,
KLK6, SFRP1, RBPMS, CLCA2, KLK10, STK10, DSP, SDC1, KRT6A, TACSTD2, KRT7, PRG2, XIC, MTUS1, NIBAN1, MFAP5, ADD3, LTF, ENAH, OAT, DLD, KLK7, KANK1, TYRP1, EPB41L4B,
KRT14, MAPK13, CST6, PON3, CHD7, PERP, HMGCS1, LGALS3BP, SCUBE2, ZKSCAN1, LY6D, ZNF750, ALDH3B2, FABP4, PLAT, KLK8, SERPINB2, PLEKHA1, CALML3, LRIG1, SORBS2, PRR7, GNAS, PEG10, PAX5,
CEACAM6, GNG12, PRKACB, EML4, SYNE2, ATP6V0E2, SMARCA1, SHTN1, MUC16, CDS1, KLK5, L1CAM, DEFB1, KLF2, PBX1, E2F2, GATM, PPP1R13B, SPRR1B, MATN2, CRISPLD2, PILRB, EPHX1, LUM, TGFBR3,
TSPYL5, SPARC, TIMP3, PTGIS, UGT2B28, DDX42, MAGED1, AHCYL1, MALL, PRAME, C3, IGF1, PROM1, DEFA4, CDC6, ARG1, TFAP2C, FGFR1, MYH10, PCYOX1, DAAM1, SERPINE2, EFR3A, FAT2, KRT5,
ADI1, SCNN1A, FGB, RAI14, NINL, SERPINB5, THBS2, EPCAM, TEX2, BCL11B, LAMB1, EIF5A, DICER1, GABRP, CLDN3, SFRP4, ACSL1, KRT81, ZNF91, FGG, IARS2, ARL5A, FAM3C, LTB, RGS5,
CNN3, SVIL, MBL2, SERPINB3, GATA2, TNFSF10, CYB5R2, SOBP, TPD52, MCAM, RAB25, ITGA6, ELOVL5, PLEKHB1, EYA2, TCN1, INPP5A, ALDH3A1, NXN, LYN, RRM2, EGFL6, ANAPC13, LIMA1, ARHGAP29,
COG5, SQLE, SERPINB4, ACO1, CALB2, DCT, S100A12, PDZK1IP1, FBLN5, PURA, PIK3R1, CX3CL1, MCCC2, GNA11, HACD3, HNMT, CEACAM1, KCNK3, CYP4F3, APOH, HAND2-AS1, OSMR, CEP55, NFASC, NAV2,
RBMS1, AKAP12, NOVA1, TMX4, PAWR, F12, DBN1, GCH1, PAPOLA, TTC3, AKT1, THEM6, CHD9, RNF44, BCHE, CTSV, TMCC1, FGFBP1, EHBP1, SEMA3C, CYP1B1, DEPTOR, MPZL2, FMO1, GABRE,
ZHX2, QDPR, IGFBP2, COL15A1, CYB5A, LGR5, TRIO, ABCC5, FHIT, MAP7, TKTL1, SPTBN1, COG2, AGT, UPK1B, ATP2B4, HLTF, ESRP1, BSPRY, PTCH1, RET, PIP, OLFM4, TJP2, HMGCS2

Decreased expression (250):
PTGS2, BLTP2, TNNT1, SLN, MYBPC1, MT1H, MT1E, MT1G, NNMT, TPBG, F13A1, TNNC1, MT1F, MEF2C, TMSB15A, SIRT3, CDC42, MYL6B, LMO2, RPS4Y1, TBX2, MT1X, TSPAN8, MYL1, MT1HL1,
SERPINB6, WIF1, CA2, COL2A1, CXCL13, EGR2, VEGFA, CDC20, HSD11B1, MYOT, RNASE1, NRN1, MT2A, C1orf54, MYL11, SERPINA1, LYZ, TOR1A, CKM, FOXG1, EVI2A, HLA-DRA, WARS1, UTP14A, SAMSN1,
HGF, RAB13, TMEM176B, FN1, CCK, PLA2G2A, SRGN, UBE2E1, CTSZ, BMP2, LRRC17, SLC1A1, SLC30A1, GPM6A, SAP30, SLC2A3, GLUL, BIRC3, ACTN2, SDC2, ARPP19, NPY1R, GRN, ATF3, ACTA1,
ANGPT1, BST2, SH3BGR, PKM, IDO1, NRGN, ENO3, NUSAP1, SLCO4A1, IFITM1, TNNI2, EEF1A2, TPM3, ACTC1, VAMP5, STOM, NPTX2, GJA1, LTBP1, TNNI1, CA3, FOXD1, CYBRD1, TNNC2, CH25H,
NFKBIE, ADIRF, NUDT4, MYL2, IFI30, MBOAT7, HMGCL, CTSE, KLHL41, FLT1, CHAC1, MAFF, C1QA, TGIF1, PTPRO, MB, MYL4, CSRP3, YWHAE, CD99, GALNT12, HPRT1, SERPINH1, RBFOX1, FLOT2,
MMP9, RPA2, SLC20A1, MMP1, CALCRL, CASP10, CST3, ZEB2, SPP1, NPY, BMERB1, TPM2, FRZB, ENPP2, SMPX, MS4A4A, DEPP1, MYOZ1, STAB1, ETHE1, PSTPIP2, LGALS4, ID3, TYROBP, TEK,
CLU, ERGIC3, SAP18, SLC26A3, LCP1, ARPC4, ANGPT2, PSMD8, RABAC1, CA9, FAR2, FSCN1, C1QB, TFF1, FCER1G, MECOM, ERAL1, CXCL14, EFHD1, KLF10, CTSB, TYMS, ARHGEF6, ECH1, COLEC12,
COLGALT2, CLEC2B, CRABP1, PLAUR, LXN, TNIP1, FPR1, MPG, PPP1R15A, LAMP5, MICAL2, SIM2, TTN, TAL1, GADD45B, BABAM1, DUSP3, TPI1, HCFC1R1, SHROOM2, RTN2, ITGA5, STAC, ACOT7, NARF,
HEXB, GSTO1, AGTR1, SCAND1, PUDP, BGN, ARPP21, CLIC1, STC1, ECI2, SERPINI1, ANOS1, TMBIM1, GAP43, MIR22HG, FEZ2, ASS1, IFITM2, CP, SLC2A5, MRPL17, DLX2, CDO1, DNASE1L1, BLVRB,
NR4A2, AK5, CLEC11A, TALDO1, TNFAIP6, ABHD6, ZNF721, CA12, TP53I3, PSMB8, SFTPA2, CLEC4A, RGS2, TFF2, ADGRG2, SNRNP25, P4HA1, PCK2, LY96, CLEC10A, PPP1R16B, GPX1, SDF2, PTTG1IP, HMGB2
